Silenced gene: NSMCE4A
Species: Homo sapiens
Database: CM4AI KOLF21J CRISPRi Gene Perturbation Atlas, Harmonizome

Up-regulated genes (293):
ABCC9, ABCG5, ACSL5, ACSM5, ACTR10, ADAM29, ADRA1B, AKR1B1, AKR1C2, ANGPTL3, ANXA9, AQP3, ARC, ARL14EPL, ARMCX6, ARSA, ASB16, ASCL3, ATOH8, ATP11A, AVPR1B, AXDND1, BBC3, BBOF1, BICC1,
BMX, C11orf91, C4BPA, CAMK2A, CATIP, CCNQ, CD300E, CD300LG, CD5, CD6, CDC20B, CDK5R2, CEACAM8, CELF4, CERKL, CFAP99, CFB, CHD5, CHRNA6, CLEC2A, CLUH, COL17A1, COL8A1, COX7A1, COX7B2,
CPB2, CPO, CSF3R, CTSE, CTSO, CTSS, CTXN2, CTXND2, CYGB, CYP26A1, CYP2E1, CYP4F12, DCAF12L2, DDX50, DEF6, DEPP1, DKKL1, DLAT, DNAAF6, DNAH12, DRC11L, DSG1, DTYMK, EPGN, ERP44,
ERVFRD-1, ERVV-2, ESPNL, ESRRG, ETV2, EVPL, EYA4, FAM131C, FAM209A, FAM209B, FAM237B, FBXO7, FGF4, FSCN2, GALNT1, GAS2L2, GBP4, GLIPR1L2, GLOD5, GNAT3, GNGT2, GNLY, GP5, GPR34, GPR68,
GRIA2, GRXCR2, GSDMA, GSTT4, HEATR5B, HEMGN, HEPHL1, HIGD1A, HRG, HSPA8, HTR3B, IBSP, IFITM10, IGF2, IL21R, IL5RA, IMPG1, INPP1, IQCF1, JAM2, JMJD8, KCNAB1, KCNG4, KCNS2, KIF4B,
KIRREL2, KISS1, KLF10, KLK4, KLLN, KLRF2, KLRK1, KNG1, KRT72, LCNL1, LGALSL, LLGL1, LOC124902436, LOC124906892, LPXN, LRRK2, LRTM3, MAGEA4, MAGEB17, MAP4K1, MAPK8IP2, MESP1, MLN, MNX1, MPLKIP,
MRPL39, MTNAP1, MTTP, MUC13, MYH8, MYO1A, MYOM3, MYORG, MYT1L, MZB1, NACA2, NANOS3, NBEAL2, NCBP2L, NLRP6, NR2C2, NRSN1, OLIG1, OMA1, ONECUT3, OR10G4, OR1A1, OR2AG2, OR2L2, OR4N2,
OR52E5, OR56B1, OR5A1, OR9H1, OSTN, PADI3, PAX8, PCDHGA1, PCDHGB3, PCDHGC4, PELI1, PFN2, PHGR1, PHYH, PJA2, PKHD1L1, PLCD4, PLGLB1, PLXNB3, POF1B, POSTN, POU5F2, PPP1R3A, PPWD1, PRAP1,
PRDX5, PRG4, PRKRIP1, PRODH, PRSS36, PRSS41, PSD2, PSG8, PTGDR, PTGER1, PTGS1, PTK6, RAET1E, REC114, REP15, RFESD, RHOXF2, RIDA, RNF227, ROPN1L, RSPH4A, SAP130, SCGB2B2, SCRT2, SDHD,
SERPINA5, SFTPB, SGCA, SH2D2A, SHISA7, SINHCAF, SLC35G5, SLC37A4, SLC39A1, SLC6A13, SLC9A6, SLPI, SMCP, SMIM28, SMPD3, SMPX, SOX18, SPAG6, SPINT4, SPP2, SPRR2F, SPTBN4, STRC, STYK1, SUSD2,
SYNE3, SYT5, TAGLN, TAS2R42, TAS2R46, TBC1D26, TDO2, TERB1, TEX46, TFAP2E, TFPI, TH, THSD1, TMEM121, TMEM139, TMEM217, TMEM235, TMPRSS12, TPH1, TRPM4, TRPM8, TRPV2, TTBK1, TTLL8, TUBA3E,
UGT1A4, UNC45B, VTI1B, VWA5B2, VXN, WDR4, WFDC10A, WFDC10B, WFDC9, WNT11, XRRA1, ZAP70, ZC3H11A, ZNF749, ZNF784, ZNF799, ZNF804B, ZNF98
